Organism: Homo sapiens
Source: Harmonizome dataset Tahoe Therapeutics Tahoe 100M Perturbation Atlas
Set type: drug perturbation
Association: gene-drug perturbation associations by differential expression of gene following drug perturbation
Measurement: gene expression by RNA-seq

Increased expression (100):
VIM, GBE1, NRG3, FMN1, FNDC3B, DST, NAV2, FN1, HSP90AB1, PABPC1, SPAG9, ICAM1, IGF2BP2, LINGO2, AKAP12, PPFIA1, SERPINE2, CTNNA1, LDHA, CXCL8, HSPA5, PGK1, CD44, SOD2, TRIO,
GOLGA4, MAP4, CENPF, AKT3, CANX, LAMP2, HSP90B1, TMTC2, PARP14, SH3KBP1, TAX1BP1, ANGPTL4, GOLGB1, CLTC, YWHAZ, B2M, RAPGEF6, SIPA1L1, PPFIBP1, ANXA2, WWTR1, ERO1A, HDAC9, DCBLD2, BBX,
NAMPT, ASPH, ZBTB20, CSDE1, PJA2, TBL1XR1, AFF4, PKM, INPP5F, HIVEP2, HNRNPU, KPNB1, SERPINA3, ANXA5, SQSTM1, PHLDA1, PPP2R3A, EP300, MARK3, ASH1L, SFTPA2, UBC, ELL2, UBE2E2, PHF21A,
XRCC6, ZNF697, MKI67, ENO1, RUNX1, TRIM33, NGLY1, KPNA4, BRAF, COG5, CD109, LSAMP, PCBP3, GNB4, MAGI3, MAN1A2, MORF4L2, ALCAM, SETD5, DDX5, DYNC1H1, HNRNPA2B1, TXNRD1, NPM1, HSPA8

Decreased expression (100):
FRMD4A, MT2A, RPS12, TMSB10, RPL31, RPS8, RAD51B, RPL37A, MFSD12, SPARC, TPT1, IER3, RPL36, ROBO2, C10orf90, NLGN1, RPS23, WWOX, RPL9, HSP90AA1, RPS29, MLLT3, HSPG2, RPS16, CHST11,
PEX5L, RPL26, RPLP2, RPS3, PYGB, NOP56, CPED1, RPS15, PDE10A, RPS13, CSTPP1, HMGA1, KCNQ5, SCARB1, IMMP2L, HNRNPH1, DHFR, NPAS2, SLC6A8, TYR, DLGAP1, RPL27, FTL, SLC1A4, RACK1,
RPL37, RPL28, MELTF, CNIH3, CALM1, ACSL3, SREBF2, NACA, RPS25, RPS27A, CRADD, RPL12, ZC3H13, RPL35A, KCNN2, NAV3, RPS11, NSA2, CTNNA2, DIS3L2, NALF1, EGFR, UQCRB, CHRM3, SH3BGRL3,
PRG2, ZC3H12B, GALNT18, MTIF2, ADCY1, ENTPD1, EEF1D, PLXND1, RPL38, APOD, SNTB1, PAGE5, OGDH, IGF2, VWA8, SLF1, SNRPD3, ZCCHC14, RPL19, SHANK2, MDN1, SRP14, GRK5, PCNX4, NFIA

Gene list: 4EGI-1_SK-MEL-2
4EGI-1 perturbation in SK-MEL-2 cell line (Tahoe Therapeutics)
